# Inactivation Cysteine Dioxygenase Ros-Dependent GSE104608 1

Organism: Homo sapiens
Source: Enrichr library RNAseq Automatic GEO Signatures Human
Set type: genes differentially expressed between conditions of a GEO RNA-seq study

Up-regulated or higher (250):
MUC13, GPRC5A, SPTBN1, ATP8B1, QNG1, TM4SF1, PERP, CASK, CBR1, ALPK3, IDH1, MUC20, CRYBG1, OPN3, ADD3, TNFSF15, ETS2, OLR1, KRT18, AHNAK, UNC13D, INAVA, TMEM139, STK40, CRYBG2,
TSPAN8, EFHD1, TRIM16, GGT1, THBS1, PDE4D, ANXA2, FLNB, ALDH2, RAB27B, HOXA13, SAMD5, LMO4, SERPINB1, TJP2, GCHFR, C4BPB, GALC, PKIB, COL4A2, ANXA9, NF1, GRHL3, SMPDL3A, PDLIM1,
TLE4, IQGAP2, SLC37A1, LACTB, CORO1A, GTF2IP4, S100A10, DDX3Y, RASGRF2, RALBP1, PLCB4, CASP10, SLC35F5, TMEM52B, NNT, PPFIBP2, PAG1, ABCB1, LGR5, TRANK1, OPTN, FYN, PLBD1, NADK2, TAX1BP1,
LGALS3, ITPR2, FOXA1, EPS8L3, RASEF, ASS1, TMEM45B, MACC1, RAD51, IPMK, CDO1, KIAA1217, CDH1, KCNE3, TNS3, MYOF, SCEL, WWC3, S100A14, ME1, FEZ2, HENMT1, MGLL, HK2, KDM5D,
GSTM3, PRSS3, SBSPON, TRIM6, MB21D2, TRIM31, B3GNT3, ELF3, PSMB8, ANXA4, PLB1, LMO7, LIMCH1, PRSS23, C9orf152, LTN1, RHOF, MTARC1, ALDH3A1, ACOT2, ITGA6, CYB5A, CLDN2, HNF4A, KRT80,
GABARAPL1, TNS4, FBP1, SIPA1L1, PCSK6, EHF, NTN4, XK, SMIM22, TMPRSS13, CDX2, HSD3B1, VCL, STAP2, LMCD1, GNE, PRR15L, VSIG10, ACSS1, SULT2B1, CITED2, NPTX2, PPT1, DDAH1, TACC1,
ATP8A1, IFT25, MAB21L4, MYO1E, AAK1, CDH17, SERINC5, KRT8, RASSF10, GDPD3, TENM3, HTATIP2, KRT20, DOCK8, TCF4, BDKRB2, KLF5, LAMB3, EPDR1, IL33, TARBP1, DPEP1, TNNC1, MLLT3, IFITM2,
NMI, SMAP1, TRIM58, BIRC6, ATP9A, TACSTD2, AXIN2, VILL, MOCOS, PELI1, GDA, CASP3, CXCL5, SLC25A13, STAMBPL1, LIPG, CRTAM, GCC2, DMD, SLC12A2, ITGA9, COXFA4L3, RBMS2, VIL1, AMACR,
HNF1B, CEACAM6, MLH1, SVIL, DENND4C, COL4A1, LAMB1, ALPP, ACAA1, SLC2A3, CSRP1, EIF1AY, FUCA2, SLC7A7, OLFML3, GAS7, EPS8L2, APOBEC3B, AGR2, EPB41L1, GSTM4, TXNIP, TWSG1, CHML, PKP2,
PAPSS2, ERN2, TPM1, PRTFDC1, POF1B, FAR2, LMBRD2, C1orf116, KCNV1, LAMA3, ACAA2, ABAT, RBM47, PPM1K, LRATD1, CD55, TFF3, OAS1, HERC6, ARHGAP32, LIPH, SPTAN1, AMMECR1, HMGCS1, TMEM200A

Down-regulated or lower (250):
ABCC2, ADAM19, ADAMTS14, ADAMTS7, ADIRF, AKAP12, AKR1B1, ALDH1A3, AMOTL1, ANO1, ANO6, ANTXR1, AP1S3, APCDD1, ARHGAP29, ARHGAP4, ARHGEF10, ARHGEF19, ATP2A3, ATP8B2, AXL, B4GALNT1, B4GALNT4, BMERB1, BRSK2,
CACNA1H, CACNA2D2, CADM4, CALD1, CAV1, CBFA2T3, CD109, CD44, CDKN1A, CDKN2A, CHD5, CHST15, CHST6, CKB, CMTM3, CNTNAP3B, COL12A1, COL18A1, COL6A1, COL6A2, COL9A3, CPE, CPNE7, CPOX, CPS1,
CRABP2, CRIP1, CRIP2, CRLF1, CST6, DAB2IP, DBN1, DCBLD2, DENND5B, DIRAS1, DKK1, DMKN, DNAJA4, DOC2B, DPYSL5, DSC2, DSC3, DUSP4, EGFL7, EHD2, ELAPOR2, ELFN2, ELOVL5, EMP3, ESPN,
ESRP1, ETV1, FAM20C, FBLN1, FBN3, FBXL16, FBXO2, FCHO1, FDXR, FERMT2, FGF19, FKBP10, FLNC, FNBP1, FOXC1, FSD1, GAMT, GATD3, GJC1, GNAI1, GNG7, GPAT2, GPC4, GPRC5B, GRAMD1A,
GRIN2D, GTSF1, H1-0, H3-3B, HBE1, HES2, HLTF, HMGA2, HS6ST2, ISYNA1, ITPRID2, ITPRIPL1, JAG1, JCAD, KCNG1, KCNH3, KCNN4, KCNQ2, KITLG, LAPTM4B, LGALS1, LINC02693, LINGO1, LMX1B, LOXL2,
LPAR3, LTBP4, MACROH2A2, MAGEA3, MAGEB2, MAP7D3, MAPT, MCAM, MCC, MDK, MEIS3, MELTF, METRN, MFAP2, MKX, MPP7, MRC2, MSH6, MSI1, MSN, MTCL2, MUC3A, MXRA7, MYL9, NALF2,
NAV1, NECTIN1, NECTIN3, NEO1, NES, NFATC1, NGFR, NOTCH3, NPW, NR2F1, NTSR1, OBSL1, OGDHL, OLFM2, ONECUT3, OSMR, P3H3, PALM, PAM, PCDH7, PDE4A, PDE4B, PDP1, PEG10, PHLDA3,
PLIN2, PLK2, PPP2R2C, PPP3CA, PRAME, PRKACB, PTK7, PTMS, PTPRS, PWP2, PXDN, PYGL, RAB31, RAC3, RASA3, RASGEF1A, RBP1, RFLNB, ROR2, RPL9, RTL8A, RTL8C, RUNX3, S100A4, SARS2,
SBK1, SDR42E1, SEC31A, SELENOM, SEMA3A, SEMA4G, SEMA6B, SERPINE2, SIRPA, SIX4, SLC17A9, SLC38A5, SLC43A3, SLC6A17, SLC6A8, SLFN5, SMARCA1, SMO, SMURF2, SPEG, SPRY4, STC2, STMN3, STUM, SULF2,
SUSD2, SYNGR1, SYT1, TCF7L1, TIAM1, TNFAIP2, TNFRSF18, TNIK, TPM2, TRIB1, TRIM72, TSPAN3, TSPAN5, TTYH2, TUBA1A, TUBB4A, UNC13A, UNC5B, VASH1, WNT16, WWTR1, ZBTB20, ZFHX4, ZNF512, ZNF512B

Study: GSE104608
